Organism: Homo sapiens
Source: Enrichr library LINCS L1000 Chem Pert
Set type: genes differentially expressed after treatment with a drug or compound
Resource: https://clue.io/

Up-regulated or higher (101):
- ABI2 (abl interactor 2)
- ABL1 (ABL proto-oncogene 1, non-receptor tyrosine kinase)
- ALMS1 (ALMS1 centrosome and basal body associated protein)
- ALOX5AP (arachidonate 5-lipoxygenase activating protein)
- AMDHD2 (amidohydrolase domain containing 2)
- AMZ2 (archaelysin family metallopeptidase 2)
- ANXA2P1 (annexin A2 pseudogene 1)
- APBA1 (amyloid beta precursor protein binding family A member 1)
- APOE (apolipoprotein E)
- ARHGAP12 (Rho GTPase activating protein 12)
- ARHGAP28 (Rho GTPase activating protein 28)
- ARID4B (AT-rich interaction domain 4B)
- ATP2A3 (ATPase sarcoplasmic/endoplasmic reticulum Ca2+ transporting 3)
- ATP6V0E1 (ATPase H+ transporting V0 subunit e1)
- ATXN2L (ataxin 2 like)
- BATF (basic leucine zipper ATF-like transcription factor)
- BCL6 (BCL6 transcription repressor)
- C2orf68 (chromosome 2 open reading frame 68)
- CA12 (carbonic anhydrase 12)
- CACYBP (calcyclin binding protein)
- CAPN9 (calpain 9)
- CBFA2T2 (CBFA2/RUNX1 partner transcriptional co-repressor 2)
- CCHCR1 (coiled-coil alpha-helical rod protein 1)
- CDC40 (cell division cycle 40)
- CDH3 (cadherin 3)
- CDK13 (cyclin dependent kinase 13)
- CDK2 (cyclin dependent kinase 2)
- CDK2AP1 (cyclin dependent kinase 2 associated protein 1)
- CDK4 (cyclin dependent kinase 4)
- CDS2 (CDP-diacylglycerol synthase 2)
- CEP76 (centrosomal protein 76)
- CEP97 (centrosomal protein 97)
- CFAP45 (cilia and flagella associated protein 45)
- CHRDL1 (chordin like 1)
- CIZ1 (CDKN1A interacting zinc finger protein 1)
- CLASP2 (cytoplasmic linker associated protein 2)
- CLPX (caseinolytic mitochondrial matrix peptidase chaperone subunit X)
- CLTA (clathrin light chain A)
- COL1A1 (collagen type I alpha 1 chain)
- COL6A3 (collagen type VI alpha 3 chain)
- CR2 (complement C3d receptor 2)
- CREB1 (cAMP responsive element binding protein 1)
- DECR2 (2,4-dienoyl-CoA reductase 2)
- DENND2D (DENN domain containing 2D)
- DLGAP1 (DLG associated protein 1)
- DLGAP4 (DLG associated protein 4)
- DNAJC9 (DnaJ heat shock protein family (Hsp40) member C9)
- DNMT3L (DNA methyltransferase 3 like)
- DSG2 (desmoglein 2)
- DYRK1B (dual specificity tyrosine phosphorylation regulated kinase 1B)
- EI24 (EI24 autophagy associated transmembrane protein)
- EIF4G3 (eukaryotic translation initiation factor 4 gamma 3)
- ELP4 (elongator acetyltransferase complex subunit 4)
- EP400 (E1A binding protein p400)
- EPRS1 (glutamyl-prolyl-tRNA synthetase 1)
- ESR1 (estrogen receptor 1)
- ESR2 (estrogen receptor 2)
- FAM53C (family with sequence similarity 53 member C)
- FBXO11 (F-box protein 11)
- FBXO24 (F-box protein 24)
- FN1 (fibronectin 1)
- FRS2 (fibroblast growth factor receptor substrate 2)
- GHR (growth hormone receptor)
- GMNN (geminin DNA replication inhibitor)
- GNB5 (G protein subunit beta 5)
- GRM7 (glutamate metabotropic receptor 7)
- HCCS (holocytochrome c synthase)
- HIC2 (HIC ZBTB transcriptional repressor 2)
- HTR5A (5-hydroxytryptamine receptor 5A)
- HUNK (hormonally up-regulated Neu-associated kinase)
- HUS1 (HUS1 checkpoint clamp component)
- IGHM (immunoglobulin heavy constant mu)
- ITGA4 (integrin subunit alpha 4)
- ITGA8 (integrin subunit alpha 8)
- KANSL1L (KAT8 regulatory NSL complex subunit 1 like)
- KCNC3 (potassium voltage-gated channel subfamily C member 3)
- KDM3A (lysine demethylase 3A)
- LOC100499177
- LSM14A (LSM14A mRNA processing body assembly factor)
- MAP4K5 (mitogen-activated protein kinase kinase kinase kinase 5)
- MARS1 (methionyl-tRNA synthetase 1)
- NAXD (NAD(P)HX dehydratase)
- NOTCH1 (notch receptor 1)
- NPRL3 (NPR3 like, GATOR1 complex subunit)
- NRF1 (nuclear respiratory factor 1)
- OAT (ornithine aminotransferase)
- OR10J1 (olfactory receptor family 10 subfamily J member 1)
- PMAIP1 (phorbol-12-myristate-13-acetate-induced protein 1)
- POLD4 (DNA polymerase delta 4, accessory subunit)
- PROS1 (protein S)
- PTK2B (protein tyrosine kinase 2 beta)
- RBPMS (RNA binding protein, mRNA processing factor)
- SMC1A (structural maintenance of chromosomes 1A)
- SPP1 (secreted phosphoprotein 1)
- STK10 (serine/threonine kinase 10)
- TBC1D1 (TBC1 domain family member 1)
- TRIM2 (tripartite motif containing 2)
- VPS26C (VPS26 endosomal protein sorting factor C)
- XRCC4 (X-ray repair cross complementing 4)
- ZNF821 (zinc finger protein 821)
- ZSCAN32 (zinc finger and SCAN domain containing 32)

Down-regulated or lower (59):
ACO2, ADCK2, ADM, AKR1C1, AP3S2, APOA1, ASB1, ATP5MJ, ATP6V1D, ATP8B4, AURKA, BABAM2, BACH1, BMAL1, BRAP, CACNA1I, CD47, CDKL3, CDKL5, CDKN1C, CHST3, CLDN9, CNOT4, COL4A6, CSGALNACT2,
CUL9, DAXX, DCAKD, DDX49, DDX5, DHX34, DNAAF2, DSCC1, EED, EGFR, EXO5, FERMT2, FOLH1, FTCD, GNA15, GPRASP3, GUCY1A2, HROB, IFT81, LAGE3, LSR, NENF, NFX1, OGT, PSME2,
PTPRC, PUM2, RBM6, RPN1, SNHG20, SPR, STAT5B, TIMM17B, ZC2HC1C

Gene list: CPC004 HCC515 24H-sertraline hydrochloride-10.0
